# Kpc Vs Pancreatic Fibroblasts GSE76498 1

Organism: Mus musculus
Source: Enrichr library RNAseq Automatic GEO Signatures Mouse
Set type: genes differentially expressed between conditions of a GEO RNA-seq study

Up-regulated or higher (250):
Acp5, Adam8, Adamts4, Adgrf4, Ahr, AI467606, AI661453, Aldoc, Alox5, Anpep, Anxa2r1, Apobec1, Apobr, Aqp3, Arg1, Arhgap45, Arid5a, Arl4c, Asphd2, Atp1a3, Atp2c2, Atp6v0d2, Bcl2a1a, Bhlhe41, Bmper,
C130050O18Rik, C1qa, C1qb, C1qc, Camk2a, Caprin2, Ccl6, Ccr1, Cd274, Cd300ld3, Cd300lf, Cd33, Cd38, Cd53, Cd6, Cd68, Cd84, Cdca5, Cdh3, Cdk20, Cdr2l, Cela1, Cfp, Cldn18, Cnnm4,
Coro2a, Cox5b-ps, Coxfa4l3, Cpxm2, Cryaa, Cryba4, Csf2rb, Csf2rb2, Csprs, Ctsc, Ctsd, Ctss, Cybb, Dact1, Dcstamp, Depdc5, Dhcr7, Dhrs9, Dkk3, Dock2, Dok2, Eepd1, Emb, Emid1, Epb41l4a,
Epgn, Evi2a, F10, Fam110c, Fam78b, Fcgr2b, Fcgr3, Fcgr4, Fcrlb, Fndc1, Folr2, Fzd1, Gapdh-ps16, Gas1, Gdnf, Gemin4, Get1, Gkn1, Gm12537, Gm13394, Gm14434, Gm2451, Gm43064, Gm5559, Gna15,
Gpa33, Gpnmb, Gprc5b, Gsr, H2ac13, Hal, Hilpda, Hmgb2, Hoxc5, Hs3st1, Hsp25-ps1, Ighg2c, Igsf6, Irag2, Itga9, Itgam, Itgax, Itgb2, Itln1, Kcnn4, Kctd12, Kif26b, Klhl30, Klrc1, Krt14,
Lad1, Lamc2, Laptm5, Lgals3, Lgi2, Lgmn, Lilrb4a, Lpcat2, Ly86, Ly9, Lypd3, Mal, Marchf1, Mcemp1, Mical3, Misp, Mmp12, Mmp2, Mpeg1, Mrc1, Msr1, Muc1, Myo1f, Myo7a, Naip1,
Naip2, Naip5, Nampt, Ncf1, Nckap1l, Nell2, Nfam1, Nfkbiz, Nherf1, Nlrp3, Nppc, Nr4a1, Nt5c2, P2ry12, P2ry13, Padi4, Pdk1, Pik3ap1, Plat, Plcb2, Plcl2, Plek, Plxdc1, Podnl1, Prickle1,
Prrx2, Prss22, Prxl2a, Ptger3, Pthlh, Ptpn13, Ptpn22, Ptpn5, Pycard, Rab3d, Rhoh, Ror2, Rpl10-ps1, Runx1, Sack1a, Samsn1, Sema3c, Sema4a, Sema4d, Sla, Serpinb5, Serpind1, Sh3bgrl2, Sh3bp2, Siglec1,
Sinhcaf, Sirpb1a, Slc13a5, Slc16a1, Slc16a6, Gda, Slc25a48, Slc28a2, Slc7a2, Slc7a7, Lat2, Slc7a8, Socs3, Sp140l2, Sp6, Spint2, Spmip3, Spry2, Srgn, Ssx2ip, Stac2, Stra6, Stxbp2, Syngr1, Syt12, Tacc1,
Tbxas1, Tent5c, Tfr2, Tgm1, Tigit, Tlr7, Tmem268, Tmem79, Tnfaip8, Tnfsf13, Tnfsf14, Tnni2, Tns4, Lcp1, Treml2, Trf, Vsir, Wdr19, Wfdc17, Wfdc2, Wnt4, Xaf1, Zbtb7c, Zranb3

Down-regulated or lower (250):
Tprg1l, Csf1, Depp1, Dzip1, Klhdc8b, Vnn1, Smurf2, Bgn, Mrpl48-ps, Myh6, Cdh10, Fzd4, Cdhr1, Slc25a42, Mamld1, Atp1b1, Inka2, Igf1r, Chic1, Inka1, Rtn4, Cplx2, Phlda3, Itgav, Degs1,
Ate1, Pcdh19, Lamb2, Mgmt, Igfbp5, Fbln5, Me3, Unc5c, Map6, Gask1b, Ercc2, Cav1, Eda2r, Cers6, Dlx1, Tfpi, P2rx5, Ndufa11, Gramd1a, Kazald1, Ghr, Gpc6, Rigi, Fhl2, Snrpn,
Gldn, Nectin3, Gsn, Gm3752, Mylk2, Sag, Tbxa2r, Nphs1, Cracd, Cxxc5, Dlx2, Dmd, Eng, Ehd3, Klhl26, Gng11, Pin4-ps, Id3, GM10718, Gata2, Galnt18, Celf2, Notch4, Nkx2-5, Plcxd2,
Adamts10, Mdm2, Pdk4, Socs5, Tdrp, Sh2b3, Svop, Tbx15, Cox18, Ngrn, Serpini1, Slc19a2, Msx2, Gvin2, Zfp449, Ano3, Acaa1b, Col5a2, Flrt2, Robo2, Cped1, Foxc2, Izumo4, Anxa3, Chn1,
Pfn2, Gm28035, Loxl4, Gyg1, B3galt1, Moxd1, Klk8, Fign, Col4a5, Mrps6, Trp53, Abcg2, Plekhb1, Tll1, Gm10123, Tmem204, Trim11, Map7d2, Cspg4, Mfap3l, Adcyap1r1, Brinp1, Sox10, Rdh5, Fas,
Gimap6, Ddr2, Tspan6, Hes1, Slc8a3, Ptprm, Foxs1, Shisal2b, Armcx1, Crct1, Plac9, Lox, Slc29a4, Cpe, Apod, Mageh1, Fgf12, Whrn, Nol4, Snx7, Ddit3, Aspn, Crmp1, Ltbp1, Dcxr,
Plagl1, Kcna6, Unc45b, Ptp4a1, Ccng1, Mettl3, Igf2bp1, Sap18b, Cobl, Pcdh18, Npr3, Gria3, Srp14, GM10719, Thap12, Aen, Bex4, GM10800, Vip, Tmem47, Grap, Tnfrsf11b, Nox4, Hcfc1r1, Pgap4,
Tgtp1, Tram1l1, Rcan2, Trp53i11, Oaf, Nupr1, Dmtn, Ndn, Rab3ip, Ccnd2, Cdh19, Gucy1b1, Tmod1, Fgfbp3, Thsd7a, Hoxb5, Prr32, Zxda, Myo1c, Ttyh1, Cpeb1, Prkab2, Gm12254, Col15a1, Kcnk2,
Foxd3, Jam2, F2rl3, Rasgrp3, Fam181b, Magee1, Prss23, Sema3d, Psrc1, Trim47, Rem1, Pdzk1ip1, Vax2, Gpc4, Cabp1, Atp6v0e2, Slitrk6, Adra1b, Tmem37, Ngf, Nes, Itgb5, Camk4, Igfbp7, Cryab,
Pitpnm2, Efhd1, Gm10155, B2m, AC152063.15, Aff3, Gm12191, Id1, Pax6, Castor1, Irgm1, Pdgfb, Tmem170, Abhd14b, Snca, Npr2, Ass1, Gm5796, Lce1h, Cavin2, Adamtsl5, Adamtsl2, Morn4, Gm3696, Fez1

Study: GSE76498
